Organism: Homo sapiens
Source: Harmonizome dataset LINCS L1000 CMAP Signatures of Differentially Expressed Genes for Small Molecules
Set type: small molecule perturbation
Association: gene-small molecule associations by differential expression of gene following small molecule perturbation
Measurement: gene expression by L1000 assay

Increased expression (103):
MMP9, SLIT2, ID4, ACKR1, ASPN, MAGEA3, CTTN, TSPAN4, C1QA, FOXO4, GPNMB, ENPP2, ATF3, SERPINF1, PLAT, SPON2, IGFBP2, CFH, RBP1, CD320, TSPAN7, CPE, HCAR3, PLVAP, ITM2A,
TYROBP, CADM1, VWF, MT1M, THY1, ALDH5A1, RGS5, C1QB, LUM, GUK1, RARRES2, TSPAN13, TFPI2, CCL20, GUSBP3, PTGDS, ID3, GPX3, WNT5A, RND3, PALLD, ME1, ERBB4, IFI6, FMO2,
GUCY1A1, ADH1B, CD48, IGFBP3, MFAP5, SLPI, GNAI1, XIST, EGFL6, A2M, SSPN, ABCG1, ITM2C, FHL1, HEY1, IDS, SDC2, ITGAV, CKLF, CETN2, CXADR, CSTA, FGFR3, 1060P11.3, SCG2,
MXRA5, IL1R1, GUCY1B1, C3, HGF, CD3D, BSG, BACE2, MAGEA6, GNAS, HLA-DQA1, CSF1R, SELENOP, MEIS1, AQP1, SPARCL1, SCGB1A1, LAMP3, MYL9, COL5A2, EGR1, TUSC3, SPON1, TNS1, IFI27,
CXCL13, RBP4, SERPING1

Decreased expression (82):
- AP2B1 (adaptor related protein complex 2 subunit beta 1)
- APOBEC3B (apolipoprotein B mRNA editing enzyme catalytic subunit 3B)
- ARF6 (ARF GTPase 6)
- ATP1A1 (ATPase Na+/K+ transporting subunit alpha 1)
- ATP1B1 (ATPase Na+/K+ transporting subunit beta 1)
- AURKA (aurora kinase A)
- BAG3 (BAG cochaperone 3)
- BTG1 (BTG anti-proliferation factor 1)
- BUB1 (BUB1 mitotic checkpoint serine/threonine kinase)
- CALML5 (calmodulin like 5)
- CCNA2 (cyclin A2)
- CDC20 (cell division cycle 20)
- CDC25B (cell division cycle 25B)
- CDC42EP3 (CDC42 effector protein 3)
- CEACAM5 (CEA cell adhesion molecule 5)
- CEP55 (centrosomal protein 55)
- CSGALNACT1 (chondroitin sulfate N-acetylgalactosaminyltransferase 1)
- CYP1B1 (cytochrome P450 family 1 subfamily B member 1)
- DKK1 (dickkopf Wnt signaling pathway inhibitor 1)
- DLGAP5 (DLG associated protein 5)
- DNAJB1 (DnaJ heat shock protein family (Hsp40) member B1)
- DNMBP (dynamin binding protein)
- DUSP6 (dual specificity phosphatase 6)
- FBL (fibrillarin rRNA 2'-O-methyltransferase)
- FOSL1 (FOS like 1, AP-1 transcription factor subunit)
- FZD7 (frizzled class receptor 7)
- HMGB2 (high mobility group box 2)
- HNRNPU (heterogeneous nuclear ribonucleoprotein U)
- HSPA8 (heat shock protein family A (Hsp70) member 8)
- KCNN4 (potassium calcium-activated channel subfamily N member 4)
- KEAP1 (kelch like ECH associated protein 1)
- KIF20A (kinesin family member 20A)
- KLF4 (KLF transcription factor 4)
- LASP1 (LIM and SH3 protein 1)
- LMNB1 (lamin B1)
- LRIF1 (ligand dependent nuclear receptor interacting factor 1)
- MAFF (MAF bZIP transcription factor F)
- MARCKS (myristoylated alanine rich protein kinase C substrate)
- MCM3 (minichromosome maintenance complex component 3)
- MGAT2 (alpha-1,6-mannosyl-glycoprotein 2-beta-N-acetylglucosaminyltransferase)
- MKI67 (marker of proliferation Ki-67)
- MTCL1 (microtubule crosslinking factor 1)
- MYBL1 (MYB proto-oncogene like 1)
- MYO10 (myosin X)
- NDC80 (NDC80 kinetochore complex component)
- NET1 (neuroepithelial cell transforming 1)
- NFKBIA (NFKB inhibitor alpha)
- NOTCH2 (notch receptor 2)
- NUP62 (nucleoporin 62)
- PCNA (proliferating cell nuclear antigen)
- PDE4B (phosphodiesterase 4B)
- PHLDA1 (pleckstrin homology like domain family A member 1)
- PLK2 (polo like kinase 2)
- PPP3CA (protein phosphatase 3 catalytic subunit alpha)
- PRC1 (protein regulator of cytokinesis 1)
- PSMG1 (proteasome assembly chaperone 1)
- PTX3 (pentraxin 3)
- RAD23B (RAD23 nucleotide excision repair protein B)
- RNPS1 (RNA binding protein with serine rich domain 1)
- S100A7 (S100 calcium binding protein A7)
- SLC16A3 (solute carrier family 16 member 3)
- SMAD3 (SMAD family member 3)
- SNRNP40 (small nuclear ribonucleoprotein U5 subunit 40)
- SOX9 (SRY-box transcription factor 9)
- SPP1 (secreted phosphoprotein 1)
- TACC2 (transforming acidic coiled-coil containing protein 2)
- TCN1 (transcobalamin 1)
- TIMM9 (translocase of inner mitochondrial membrane 9)
- TIPARP (TCDD inducible poly(ADP-ribose) polymerase)
- TM4SF1 (transmembrane 4 L six family member 1)
- TMPO (thymopoietin)
- TRAM2 (translocation associated membrane protein 2)
- TRAPPC3 (trafficking protein particle complex subunit 3)
- TSPYL5 (TSPY like 5)
- TXLNA (taxilin alpha)
- UBE2S (ubiquitin conjugating enzyme E2 S)
- USP1 (ubiquitin specific peptidase 1)
- USP22 (ubiquitin specific peptidase 22)
- USP7 (ubiquitin specific peptidase 7)
- VAPA (VAMP associated protein A)
- XPO7 (exportin 7)
- YBX3 (Y-box binding protein 3)

Gene list: BRD-K87909389_alvocidib_MDAMB231_24_h_3.33_um
